Organism: Homo sapiens
Source: Enrichr library Sciplex Drug Perturbation Signatures 2025
Set type: genes differentially expressed after treatment with a drug or compound
Resource: https://jaspar.elixir.no/

Up-regulated or higher (499):
AAK1, ABAT, ABCA12, ABCC5, ABL2, ACER2, ACSL3, ADIPOR2, AEBP2, AHDC1, ALCAM, ALS2, ANK3, ANKRD50, ANO10, ANXA2, APBB2, APOD, ARFGEF1, ARFGEF2, ARHGAP1, ARHGAP24, ARID3A, ARIH1, ARSG,
ASCC3, ASTN2, ATG13, ATOSA, ATP6AP1, ATXN1, AUTS2, AZIN1, BAG1, BAG3, BASP1, BAZ2B, BCAR3, BCAS3, BCAS4, BCL2L1, BMPR1B, BRD1, BRF1, BTBD9, CALCR, CAMK2G, CAPN1, CAPN8, CAPN9,
CAPZA2, CASK, CAV1, CCAR1, CCDC125, CCDC171, CCSER1, CD47, CDH18, CDK6, CDPF1, CEMIP2, CFLAR, CLDN3, CLDN4, CLDN7, CLIP1, CLSTN1, CMBL, CNKSR3, CNNM2, COBL, COL4A5, COP1, COX19,
CPA6, CRADD, CREBRF, CREBZF, CREM, CRY1, CSRP1, CST3, CTNND2, CTSD, CUEDC1, CUX1, CYFIP2, DAAM1, DAPK3, DCAF4, DCAF5, DCDC2, DDB2, DDX5, DIP2B, DNAJB6, DPH6, DPM2, DSCAM,
DST, DSTN, DTNA, DUSP16, DUSP5, EEIG1, EIF3H, ELF3, ELOB, ELOF1, ELOVL2, ELP2, ELP4, EPB41L1, EPB41L5, EPHA6, EPHA7, EPS15L1, ERBB3, ERBB4, ERC2, ERMP1, ESYT2, ETF1, EVL,
EXOC1, EXOC6, EXOC7, EZR, FAM174B, FAM219A, FARP1, FBXO46, FEZ2, FGF13, FLVCR2, FMN1, FNBP1, FOSL1, FOXP1, FRS2, FXYD3, FZR1, GAB2, GABPB2, GAN, GDF15, GDPD1, GIGYF2, GLCCI1,
GLRA3, GNA14, GNB1, GOLGA3, GPC6, GPRC5A, GREB1, GREB1L, GRID1, GSN, GULP1, H2BC5, H2BC8, H3C4, H4C8, HDGFL3, HDLBP, HILPDA, HIVEP3, HLA-E, HMCN1, HOMER1, HS3ST3A1, HSPB1, IGF1R,
IMMT, INSR, INTS13, IQCN, IRS1, IRS2, ITFG1, ITPKC, JAK1, JAK2, JMJD1C, JUP, KANSL1, KCND3, KCNK15, KDM4B, KDM5B, KDM7A, KIAA1217, KIDINS220, KIF13A, KLF3, KLF6, KLF7, KLHL24,
KRT19, KRT8, KRT80, KYNU, LAPTM4A, LARGE1, LARP4B, LCMT1, LGALS3, LITAF, LONRF2, LRP10, LYPD6B, MACF1, MAGED1, MALRD1, MAML2, MANBA, MAP2K5, MAP3K3, MAP4K3, MARCHF6, MAVS, MB21D2, MBOAT1,
MDGA2, MDM2, MIA3, MICU1, MIDEAS, MLPH, MLXIP, MMAB, MON2, MTPN, MXD1, MYH9, MYL12A, MYL12B, MYO16, MYO1B, MYO1E, MYO6, MYO9A, MYOF, N4BP2L2, NANS, NBEA, NCKAP5, NCOA2,
NDUFAF6, NDUFB9, NECAB1, NEDD4L, NEDD9, NEK7, NELFA, NINJ1, NLK, NMD3, NMT1, NOL4L, NPAS3, NR4A1, NRCAM, NRIP1, NT5C2, NUBPL, NXNL2, OSBPL8, PACS1, PAN3, PAPSS2, PARD3, PARD3B,
PARD6B, PATJ, PAWR, PCBD2, PCLO, PCNX1, PCSK6, PDE4C, PDLIM1, PDXK, PDZRN3, PFDN5, PGCKA1, PGR, PGRMC2, PHF14, PHF3, PHLPP1, PI4KB, PICALM, PIK3CA, PIP5K1A, PKIG, PKN2, PLCB1,
PLCB4, PLEKHA5, PODXL, POLR2A, PPM1D, PPP1R12B, PPP1R13B, PRAG1, PREX1, PRKCH, PRR14L, PSD3, PSMD1, PSME1, PSPC1, PTPN1, PTPN12, PTPN14, PTPN21, PTPRG, PTPRJ, PTPRK, QKI, QRICH1, R3HDM2,
RAB11A, RAB11FIP1, RABEP1, RABGAP1L, RAD9A, RAI1, RALGAPA1, RALGAPA2, RANBP9, RAPGEF2, RBM26, RBM47, RBM6, RERE, RGS6, RHOA, RHOB, RHOC, RHOD, RIOK3, RNF103-CHMP3, RNF13, RNF150, RNF19A, RNF43,
RORA, RPL10A, RPL29, RPL32, RPL37A, RPS6KA2, RPS6KA5, RREB1, RUSC2, SAMD4A, SCAF11, SCFD1, SCFD2, SCUBE2, SEL1L, SEMA5A, SERINC5, SESN1, SETD7, SGCG, SGMS1, SH3BP5, SH3YL1, SHROOM2, SIAH2,
SIL1, SIPA1L1, SKIL, SLC12A2, SLC19A2, SLC22A23, SLC24A3, SLC25A25, SLC26A2, SLC35E2B, SLC35E3, SLC38A1, SLMAP, SMARCA4, SMARCB1, SMIM14, SNX29, SP100, SP3, SPATS2L, SPPL3, SPTSSB, SQSTM1, SRGAP1, SSR1,
ST6GALNAC2, STAM2, STARD13, STC2, STK38, STOM, STXBP3, STXBP5, SVIL, SYAP1, SYNJ2BP, SYT7, SYTL2, SYTL4, TASOR2, TBC1D5, TBC1D8, TECPR1, TFAP2C, TFDP2, THSD4, TJP1, TLK2, TMC4, TMEM117,
TMEM131, TMEM164, TMEM184A, TMEM267, TNKS2, TNRC6B, TOGARAM1, TOP2B, TOR1AIP2, TPM4, TRAFD1, TRAK1, TRAK2, TRIM33, TRIM56, TSC22D2, TSG101, TSPAN13, TTC39A, TTC6, TUBA1A, TXNIP, UBAP1, UBAP2, UBE2E2,
UBE2H, UBE3C, UBR1, UBTF, UCP2, UGCG, UGDH, ULK1, UNC13B, USP24, USP25, VAV2, VMP1, VPS13C, VPS53, VSIG10, WAC, WARS2, WASHC5, WDFY1, WDR20, WDR26, WEE1, WIPI1, WSB1,
WWP1, WWP2, XBP1, XIAP, XRRA1, YPEL3, YWHAG, YWHAQ, YWHAZ, ZBTB1, ZBTB11, ZBTB4, ZBTB43, ZC3H14, ZCCHC7, ZFYVE1, ZNF148, ZNF217, ZNF251, ZNF292, ZNF33A, ZNFX1, ZNRF1, ZNRF2

Down-regulated or lower (499):
NOP58, SFTPA2, TM9SF3, ZMYND8, MTCL2, INTS2, DNAJC1, RBM25, WDR70, PRRC2B, RUFY1, MDN1, MUSK, AREG, PLOD2, SUPT16H, DOCK1, ASPM, ADGRV1, STARD7, HMGB1, DTNB, GTF3C1, PSMD6, RNF168,
PHACTR2, UBE4A, DMXL2, SND1, EMP2, VKORC1L1, FAU, ARHGAP35, GPHN, GFPT1, TNPO3, TSLIG1, CLSPN, KDELR2, NUCKS1, ATRX, RPS3, CCT3, JARID2, CKAP5, TET2, GNPDA1, RPS27, HLTF, UBE2O,
RPS6KB1, ASF1B, VTI1A, TMCC1, YWHAE, EIF3A, BRIP1, H3-3B, CYRIB, APPBP2, EML4, TPT1, EIF2AK1, FDFT1, SARS2, OAZ1, ATP1A4, CEP350, PXDN, RFWD3, SETD2, MCM4, ABR, RPS8, MAP4,
PBX3, RPS2, DCAF7, TUG1, RPL4, CALM1, ANKRD11, NOLC1, HSPH1, MRPL13, ATP2A2, RPS17, DCXR, USP32, RCOR1, EIF4G3, DARS1, DSPP, RPLP1, RBBP4, CEP128, ZC3HAV1, CCND1, AGAP1, BMP7,
TTF2, PRR11, GMDS, NSD1, DIAPH1, CBX5, WDHD1, KPNA2, DHDDS, HP1BP3, LARP1, SLTM, SET, VPS72, TCERG1, KHDRBS1, SPTBN1, NOS1AP, MACROD2, FANCM, SMC4, ATG7, HNRNPR, SUPT3H, SCRN1,
RTN3, PCDH7, CADPS2, ANKS1B, LRIF1, TUBD1, RPRD2, POLR2L, CENPP, FASN, XPOT, COX4I1, PPM1E, SCD, SFXN1, CNOT10, ATF7IP2, GALNT10, MGP, TTC3, CYB5B, NSD2, SEMA3C, EEF1D, PITPNB,
PSMD12, CTCF, RPS6, EIF4G2, PLEKHA7, UBE2D3, SLC9A1, DNAJC5, KIF20B, PTPRA, CCDC47, G2E3, CMC2, NUP153, FAM193A, PSMD14, XRCC5, SNRPA, GPBP1, TMPO, SKA2, PPP3CA, CHCHD2, CYBA, IGFBP5,
STMN1, RAB14, FANCA, EIPR1, NRF1, CTNNA1, GPATCH2L, SPIDR, TPD52L1, TCF7L2, RPS6KA3, SIPA1L3, ZNF106, ENO1, UBE2D2, PPFIA1, RPL30, PRMT5, SLC35D4, DHX32, SLC33A1, DCBLD2, TUBB, BRCA1, SUCO,
SLC7A2, LDLRAD4, CHD9, SRRM2, MED13, PHIP, YWHAB, CD151, NCOR1, CSDE1, LY6E, RBFOX2, E2F3, CENPF, SMG1, RMND5B, TAX1BP1, SMYD3, TMSB4X, ACACA, MLEC, SAP130, GATAD2A, PRKCSH, COX6A1,
CHCHD3, BRCA2, NME1, HECTD4, BARD1, GLO1, TAF2, TFF1, SRPK1, NR2F2, TLN2, SEC11A, BMPR1A, SNRPD2, BRD4, ATP2C2, FAM120A, ECE1, TPI1, ZZZ3, ARPC4-TTLL3, KPNB1, ANKRD17, MORF4L1, EEF1A2,
PTGES3, FDPS, KPNA6, NUP210, PA2G4, MAP3K20, DLGAP3, WDR37, RPS12, CHLSN, TRIM37, EIF4G1, TOP2A, POLK, KIF11, ADNP, TANC2, CMTM6, USP37, XPO6, DNASE1, NHP2, GLG1, RTF2, TAPBP,
HSPA9, SYNE2, LOC112694756, HMGN1, GNAS, SPICE1, HNRNPU, SPIRE1, RRBP1, NCAPD2, WAPL, UBL4A, DLC1, NHSL1, LARP1B, ADAMTS19, SLC25A2, TRAP1, EEF2, TPX2, AGPAT2, CDT1, PKM, TRIO, HNRNPUL1,
GFRA1, SMURF2, SYNGR2, RANBP17, MTOR, PTK2, VIRMA, DEK, PSMB5, ARHGAP11B, DCTN5, TNPO2, STAU1, PHACTR4, CALM2, CYB561, STIL, ARID4B, TACC3, AFG2A, PPP1R10, GABPB1, SULF2, PRKCA, BIRC6,
ZNF652, ATAD2, IPO9, SHANK2, LMNB1, MGA, RHOBTB3, CANX, PLXDC2, PCNT, THRAP3, PDIA6, GEMIN5, L2HGDH, GATA3, CCNI, SNRPB, PRPF8, GNGT1, FOXRED2, VCP, SRRM1, RPN1, SERBP1, H1-10,
CDKAL1, TIAM1, HSPA8, WWOX, DLGAP5, RPL8, ASH1L, R3HDM1, GAPVD1, SAPCD2, PRRC2C, CBX1, LAMA5, HSP90AA1, ATXN7L1, RPL13A, HCFC1, CELSR2, DHCR7, THRB, DENND1A, MASTL, LDHA, DNAJC22, MAGI3,
MCM7, NFIB, DPY19L4, SNRNP200, CFDP1, SIDT1, HIF1A, SMARCC1, SRGAP2, COA1, COX8A, PSMC3, TIMELESS, CSTPP1, RAD51B, RPLP2, RPL36A, POLA1, BSG, SLC39A6, SDK1, CABIN1, MSI2, DDHD1, TOP1,
TCF25, TRIM28, MKI67, AHCYL2, YARS1, HSP90AB1, PABPC1, POLA2, ZNF609, MIS18BP1, RPL6, YTHDF1, AURKA, TGOLN2, NEBL, NHERF1, RBL1, SMG6, CCNB1, CALR, UBE2K, PTRH2, BRI3BP, WNK1, CHD4,
REEP5, PARP1, ANP32B, CLTC, RPL15, MTHFD1, BCL2, ZNF280D, RGS12, PRKDC, REST, NMRAL1, KNTC1, GALNT6, RPLP0, UNK, AGR2, POM121C, PPP2R5E, PMEPA1, WDR62, CENPE, HUWE1, GAPDH, ENAH,
BAZ1B, SMIM44, GMPS, GATAD2B, PSMD2, NDUFS8, CCT2, TRAPPC9, DHX9, ZFP36L2, PHB1, MCM6, LSG1, PLXNA4, RPS23, ACTG1, MEGF9, BPTF, KTN1, IARS1, HNRNPA2B1, THADA, SCAI, TUBA1B, STK4,
RPSA, MAP7, SLC1A5, HM13, SENP5, ZRANB3, NCOR2, PIP4K2A, CLASP1, MYBL2, RGS17, NUSAP1, EPHA4, ZFR, HIPK1, PAFAH1B1, RPS27A, KNL1, HSPD1, FANCI, NAA15, UGGT1, RGS3, SMC1A

Gene set: MCF7 HESPERADIN 10NM 24H
